Organism: Homo sapiens
Source: Harmonizome dataset LINCS L1000 CMAP CRISPR Knockout Consensus Signatures
Set type: gene perturbation
Association: gene-gene associations by differential expression of gene A following perturbation of gene B
Measurement: gene expression by L1000 assay

Increased expression (249):
CXCL14, IKZF1, ADI1, EPHB2, ALDH1A3, TNC, MT1E, LPCAT1, OSBPL10, PXDN, CRABP2, NAV2, CD55, IGFBP5, LCN2, TMT1A, ESR1, UCP2, LAMB3, PDZK1IP1, PI3, SORD, KLK10, MMP3, DMTF1,
ALDH1A2, GALNT6, NELL2, KCTD12, MATN2, LEF1, CD93, ASRGL1, CASP1, MAFB, ECI2, CNTN1, SERPINB6, NKTR, EMP2, NUSAP1, DEFB4A, LPAR6, XIC, PGGHG, PALLD, CLCA1, PDZD2, SLC1A1, ZNF589,
LCP1, GULP1, MAP2K6, PRDX2, CYB561, SFTPB, CFI, SCG5, XPO7, MT1HL1, DEFA5, PLA2G2A, PIEZO1, KLK3, MT1H, CCN2, CARMIL1, CAV2, TMEM100, REG3A, RGS5, MT1G, DCHS1, PDE2A, FGFBP1,
STK10, ELK3, C1QTNF3, SST, ITIH5, ARMCX2, AHNAK, SERPINB4, RRP1B, SEPTIN6, MT2A, CASP10, TSPAN7, KLK11, ATP2B4, IGF1, AMDHD2, TIMP4, LRRN3, VNN1, PCCA, AZGP1, ASF1B, ARPP19, TNFSF10,
NEFH, CTSC, OLFM4, CLEC2B, RPS6KA2, IFI16, PCP4, ABLIM1, CARHSP1, TMEM176B, RARRES2, SLC35E2B, TLR4, ACP3, SERPINB1, ZDHHC17, G0S2, CXCL1, KIF14, NDFIP1, GBP2, WDR6, BST2, WASHC4, COL11A1,
PLK1, CHST15, ALG8, CD320, S100A7, MACF1, VPS28, NDRG1, KLK8, SOX17, KLK12, CCNA2, RNASET2, FBP1, PIK3IP1, OSBPL8, REG1B, IGFBP2, HOXB6, DDX11, KPNB1, LUM, SPINK4, COL18A1, CAPRIN1,
RXYLT1, ALDOB, EMP1, ADM, PDZRN3, CAV1, GOLGA8A, PNN, F12, DEFA6, MGLL, KMT2A, HMGA1, WNT5A, TAF10, NPTX1, PLAU, NLGN4X, TACSTD2, KRT1, KRT15, MTUS1, SERPINA3, KANK1, ASPM,
C4BPB, HIGD2A, CIAPIN1, SON, SDC1, OXA1L, NUP160, PTPRZ1, VSNL1, PRAME, FOXF1, SCUBE2, ESYT1, ISG20, MBNL1, ELOVL5, DSG3, CDK5RAP3, ROBO1, ZNF423, LDLR, PITPNC1, GPR37, ETS2, LTA4H,
ITSN1, L1TD1, TCF12, ANKS1B, RASIP1, TXNDC9, CPE, ZEB1, C7, SPRR2B, SPAG5, RTN2, SLC16A2, SNX1, CAND1, PTPRG, AGPAT5, ASCL1, FABP1, CXCL8, ABCB1, NCAM1, FAXDC2, CX3CR1, BTN3A3,
DDHD2, RAPGEF4, HEPH, GABBR1, UBR4, ITGA6, ENAH, LMO2, ST6GAL1, CAD, ORMDL2, LUC7L3, GMDS, PBK, SLC2A5, COG5, GPA33, TPP1, NBPF10, LMO3, GAP43, STK17A, NMU, MMD

Decreased expression (247):
PCNA, NFKBIE, CHP1, ALDH1A1, KAZN, JAG1, SIK1, SOX9, FGFR3, RPS4Y1, MICAL2, CPA3, S100P, CRIP1, SRC, MAGED1, SNRPB, KRT19, EPHX1, FTH1, ENC1, LTF, CA2, TASP1, PTP4A1,
LY6E, NOP56, GPX2, BEX1, BIK, DKK1, KRT23, ANXA4, APOD, ALDH3A1, NXT1, CEBPA, GABRP, DSTN, ELF5, ZBTB38, IER5, PEG3, TMX4, TPPP3, E2F2, TOB1, GOLIM4, VCAM1, PITX3,
MB, MXRA7, CST3, CLU, PPP1R3C, JMJD6, EFHC2, EIF1AY, MLF1, DLK1, MUC5B, DDRGK1, PDIA4, GALNT1, CDS2, TYMS, CD9, STT3A, PFN2, CXCL10, ENPP2, DDX3Y, PBX1, NUTF2, RRBP1,
PANK2, NSFL1C, AREG, HMOX1, CXCL13, EFHD1, TNFAIP3, TFB2M, PLXND1, RRAGD, YTHDF1, DNAJC3, CYFIP2, MS4A3, CLEC11A, PCSK6, RNF19B, TMEM230, KRT18, LMNA, S100A4, MSMB, HSD17B2, CDK2AP1, IDH3B,
PTGS2, PDE4DIP, TPSAB1, FGG, APMAP, SLC2A3, SPP1, PTGES, PNMA2, EIF5A, CXCL9, NLRP2, SCARB1, PLA2G10, HBD, SDHC, DAPK1, DUSP5, CCP110, ARHGAP26, EREG, SPAG1, RGS1, RAB11FIP2, MAP7,
MARCHF3, LDAF1, CYP4B1, PPIB, DTX4, YWHAB, PRPS2, CENPB, BUD31, CD52, BAMBI, FNDC3B, SYNE1, PON3, PLAGL1, SMAD7, SNRPB2, EFHC1, SDC4, RPS27L, DPYSL2, INAVA, IFT27, RBPMS, ADCY1,
ACTA1, AKR1C3, LARP6, HPGD, STEAP3, DCT, TSPO, PER2, PHLDA3, IFI6, PRKCZ, IDS, LITAF, H1-2, MKKS, EXPH5, MBL2, MORF4L1, TIMM17A, SCPEP1, PRNP, ZDHHC13, AFP, ACTA2, CLC,
HEXB, RNASE1, COQ8A, B4GALT1, GPR183, PLCB1, MAGEA3, PLCB4, CITED2, NUCB2, RCAN2, PHLDA1, AUTS2, NNMT, RRAD, UGDH, ARF4, PSCA, KRT7, MUC5AC, UCHL1, GCLM, SLC6A8, FGA, STATH,
TAX1BP3, NIBAN1, SSR3, WASL, GPNMB, CCNF, EGLN1, THBS2, FXYD3, TUFT1, TNFAIP6, ITPA, F5, NFATC3, TENT5A, NPC2, G6PD, PLK2, NR4A2, GSR, DNAI7, CETN2, DUSP2, RELB, AK1,
HACD1, PPP1R15A, CPB1, LRRC23, PADI2, SOAT1, ACTN1, IFRD1, CCL5, CYP24A1, BTBD3, STC2, GSN, EOLA2, SPR, MMP7, CSTA, SQLE, SMYD3, DPM3, WDR41, CTNNB1

Gene set: KCNB2
potassium channel, voltage gated Shab related subfamily B, member 2. Voltage-gated potassium (Kv) channels represent the most complex class of voltage-gated ion channels from both functional and structural standpoints. Their diverse functions include regulating neurotransmitter release, heart rate, insulin secretion, neuronal excitability, epithelial electrolyte transport, smooth muscle contraction, and cell volume. Four sequence-related potassium channel genes - shaker, shaw, shab, and shal - have been identified in Drosophila, and each has been shown to have human homolog(s). This gene encodes a member of the potassium channel, voltage-gated, shab-related subfamily. This member is a delayed rectifier potassium channel. The gene is expressed in gastrointestinal smooth muscle cells. [provided by RefSeq, Jul 2008] (NCBI Entrez Gene Database, 9312)
Link: https://ncbi.nlm.nih.gov/gene/9312
